Organism: Mus musculus
Source: Enrichr library HDSigDB Mouse 2021
Set type: gene signatures collected for Huntington's disease research
Resource: https://www.hdinhd.org/

Genes (240):
Abcb7 Abcd1 Abcd2 Abhd4 Abhd5 Acss1 Acss2 Adi1 Adipor1 Adipor2 Aldh5a1 Alg14 Alkbh8 Amt Arg1 Arg2 Ash2l Ass1 Ate1 Atg5 Atox1 Bet1 Bet1l Bmp2k Bud23
Camk1 Camk1g Camkk2 Cat Ccnb2 Cds1 Cds2 Cept1 Chat Chpt1 Ciapin1 Cilk1 Cnn2 Cox6a1 Cox6a2 Cps1 Crat Crym Csl Cth Ctu2 Cwc27 Czib D2hgdh Ddx17
Ddx18 Ddx31 Ddx3x Ddx3y Ddx5 Ddx51 Ddx52 Decr2 Dgat1 Dhx33 Dmc1 Dus1l Dus4l Dynll1 Dynll2 Eef1akmt1 Eef1akmt2 Eif4a3l1 Eif5a Eif5a2 Enpp1 Enpp2 Enpp3 Enpp4 Enpp5
Enpp6 Epc1 Ergic2 Ermp1 Exosc2 Exosc5 Fbp1 Fbp2 Fkbp2 Fnbp1 Fnbp1l Gapdhrt2 Gapdhs Gfer Gid4 Gmip Gnl3 Gnl3l Gpn1 Gpn2 Gtf2h2 Gys1 Gys2 Haao Hacl1
Hectd2 Hfm1 Hibch Hspa1a Hspa1b Hspa1l Hspa2 Hspa8 Ido1 Ido2 Immp2l Imp3 Imp4 Impdh1 Impdh2 Isyna1 Kdsr Kmo Kti12 Kynu Lsm12 Lyar Lyrm4 Mat1a Mat2a
Mccc1 Mdh2 Me1 Me2 Minpp1 Mlh3 Msra Mtrf1 Mtrf1l Naa20 Naf1 Ncbp1 Nfx1 Ngdn Nmnat1 Nmnat2 Nmnat3 Nom1 Nsa2 Nsun5 Ormdl1 Ormdl2 Ormdl3 Pbdc1 Pgm1
Pgm5 Pigm Pigu Pklr Pkm Plaa Polh Polr3e Pomt2 Ppan Prkar1b Prkar2a Prkar2b Prmt1 Prmt5 Prmt8 Prodh Prodh2 Prpf6 Pudp Rabac1 Rbm19 Rbmx2 Rexo4 Rpf1
Rpf2 Rpia Rps10 Rrm1 Rrn3 Rrp1 Rrp1b Rrs1 Rsl24d1 Sco1 Sco2 Sec11a Sec11c Selenoi Setx Sft2d3 Slc10a7 Slc25a20 Slc25a29 Slc25a34 Slc25a35 Slc2a13 Slc33a1 Slc35f5 Slc39a13
Slc39a7 Slc5a5 Slc7a10 Slc7a11 Slc7a13 Slc7a5 Slc7a6 Slc7a7 Slc7a8 Slc7a9 Sord Spout1 Sptlc2 Sptlc3 Srm Srr Surf6 Tagln2 Taldo1 Tead3 Tent4a Tent4b Tgs1 Thumpd1 Timm10
Tiprl Tkfc Trappc5 Trip10 Trmt11 Trmt13 Trmt44 Trmt61a Tsen2 Tsg101 Ttc4 Urod Vcpkmt Yrdc Ythdf2

Gene list: Ume1 Suppressor Deletion In Htt103Q Yeasts Vs Control Htt25Q Strain GSE18644
Study: GSE18644
